Organism: Homo sapiens
Source: CM4AI KOLF21J CRISPRi Gene Perturbation Atlas, Harmonizome

Up-regulated genes (239):
LRRC46, CRTAM, LPAR5, MIA2, TRPV3, GPR52, PRRT1B, BSX, GASK1B, MUC5B, PLEK2, MYOC, PDIA2, SPEGNB, MYO5A, DLX5, PARP3, DSG3, GPR142, STX3, MYMK, VWA7, RRS1, YY1AP1, CXCR4,
GPR17, WASF2, CEBPE, LMX1B, COX17, KCNE2, EOMES, GBP3, NPAP1, RASAL3, HSD17B13, CRH, ZNF596, TMEM86A, ASCL2, SBSN, ZNF264, TCERG1L, GRHL3, TBX20, GNAT3, TMEM37, RHCG, TDRD10, ORM2,
SERF1A, DPPA3, FFAR4, SNX8, STRIT1, NANOS3, IL17REL, NLRP14, CLCA1, LYVE1, LOXL4, NTPCR, CEACAM20, TRPM1, CLCA2, CIMAP1B, FGB, DNASE2B, GNG8, PIM3, MMP13, MUC20, GSTT4, MYOZ2, SCN10A,
NNMT, SLC6A13, LY6K, CCDC198, TBC1D5, ZFP92, DUOX2, CAPS, NCKAP1L, MS4A18, MEIG1, MYEOV, MYH13, NOTCH2NLB, PSKH1, PTGER1, SPMIP1, NPSR1, SLC6A20, KNCN, KL, H3C14, PNMA2, HBG1, USP47,
POTEJ, PCDHB7, TRAP1, CYSLTR1, FSTL3, MS4A4A, TRIM55, QRFP, GSC, CST4, SAA2, C1orf141, PRDM9, GSDMC, ANLN, PTCRA, DERPC, SCARA3, CACNG1, FOXJ1, NXF2, PRPS1L1, ITGA11, ASPA, AEBP1,
CYP4A22, TGM5, SHPK, NME6, GYS2, HES2, GBP1, RAPH1, TRIM77, TNFRSF14, RAB42, USH2A, XCL1, RRH, ZIC4, HAGH, NACA2, SPDEF, CCDC188, PSAPL1, NOL10, SMG5, CPSF4L, ERCC5, SHOX2,
RDH8, PAGE2, EPB42, TAS2R1, RETREG3, NEIL2, MRM2, CFHR3, OR2AG2, ABCD3, SLC2A5, MUC7, BMPR2, UPK3A, FGF10, NEUROD4, GPX6, GPS1, APH1A, DNAAF6, FABP2, SLC17A8, EIF2S3B, IL10RA, HLA-C,
MSLN, CLPTM1, FLRT2, NUTM2F, SYNDIG1L, CYP2E1, PASD1, LRRK1, GRAP, BTG4, ZNRF4, TUBB8, POU3F2, CST1, PTX3, FAM81B, SLC23A2, ATP13A5, LSMEM1, SPATA31C2, BFSP2, ZDHHC18, GJB6, PPBP, KCNJ1,
HYAL4, SLC36A2, ADRB3, FBXO39, ELL, NUTF2, ANKRD34A, INTS13, DMRTB1, SIGLEC9, RAE1, BTC, PGR, DTD2, FOXA1, BICRAL, LRRC10B, PLCZ1, LRCH4, PTGER3, NR2F1, AKAIN1, CLCNKB, NHERF4, ABCC12,
GJB5, SPINK6, SULT2A1, ACKR2, CATSPER3, OASL, TLR1, ICAM2, S100B, GRAPL, PADI4, ITLN2, CRYGC, KCNJ5

Silenced gene: ZFYVE27
